Organism: Homo sapiens
Source: Enrichr library SysMyo Muscle Gene Sets
Set type: genes differentially expressed in disease samples or models against controls
Resource: http://sys-myo.rhcloud.com/

Down-regulated or lower (20):
- ANOS1 (anosmin 1)
- CEP72 (centrosomal protein 72)
- DPP4 (dipeptidyl peptidase 4)
- EMP1 (epithelial membrane protein 1)
- F13A1 (coagulation factor XIII A chain)
- FGFBP3 (fibroblast growth factor binding protein 3)
- FOSL1 (FOS like 1, AP-1 transcription factor subunit)
- GIMAP7 (GTPase, IMAP family member 7)
- GPRIN2 (G protein regulated inducer of neurite outgrowth 2)
- ITGBL1 (integrin subunit beta like 1)
- KNSTRN (kinetochore localized astrin (SPAG5) binding protein)
- LINC00424 (long independently transcribed non-coding RNA 424)
- MFAP5 (microfibril associated protein 5)
- MMP26 (matrix metallopeptidase 26)
- MYOC (myocilin)
- PCOLCE2 (procollagen C-endopeptidase enhancer 2)
- PPP1R17 (protein phosphatase 1 regulatory subunit 17)
- RP11-157E14.1
- TFPI (tissue factor pathway inhibitor)
- XRRA1 (X-ray radiation resistance associated 1)

Gene list: MGS672 Human vast lat inclusion body myopathy with Paget disease bone and frontotemporal dementia IBMPFD affected v unaffected GSE30806
Study: GSE30806
